# LJP006 MCF10A 3H-Y-39983-10

Organism: Homo sapiens
Source: Enrichr library LINCS L1000 Chem Pert
Set type: genes differentially expressed after treatment with a drug or compound
Resource: https://clue.io/

Up-regulated or higher (50):
TSC22D3 CES1 GAS1 CCNA1 PEG3 ITPR1 SERPINI1 IKBKB ASCL1 S100A4 OBSL1 TNS1 MYH11 SQLE FKBP10 CACNB2 SST CXCL14 LDLR COASY CPD NPY GPNMB PRKCB CHGA
SDC2 PRAME ATP1A1 FADS1 BEX1 CXCL9 TMEM45A SH3BGRL EREG H2BC12 SERPINA3 H2BC5 TAC1 TSPYL5 POSTN GPER1 SCG2 EMP3 ANKRD10 TCFL5 SCD UCHL1 GSN RBP1 EXOSC4

Down-regulated or lower (68):
ADM ADRB2 AKAP12 AMOTL2 BLNK C1QA C1QB CAMK2N1 CASP10 CD24 CD55 CD69 CXCL1 CXCL2 CXCL8 DAB2 DENND1B DLC1 DUSP5 EGR1 EIF5 F2RL1 FAS FCGR3B FST
FZD7 GDF15 GYPC H2BC8 HBB HGF HSPA8 ID1 ID3 IER3 IL1B ITM2C JCHAIN LCN2 LPAR6 MAFF MCAM MMD MTSS1 NRCAM PDE9A PDGFA PDZD2 PFKFB3 PXDN
RGS2 RIPK4 RPS6KA2 SMAD3 SOX4 SPON2 TACSTD2 TARP TBC1D31 TBX2 TFAP2C TGIF1 TMPRSS2 TNFSF4 VAMP8 ZBTB20 ZEB1 ZNF185
